Set: BRD-K16189898_CHIR-99021_A549_24_h_10_um
Species: Homo sapiens
Database: Harmonizome dataset LINCS L1000 CMAP Signatures of Differentially Expressed Genes for Small Molecules
Set type: small molecule perturbation
Association: gene-small molecule associations by differential expression of gene following small molecule perturbation
Measurement: gene expression by L1000 assay

Increased expression (49):
ARL4C, HLA-DQB1, SOX4, SPTAN1, ARG2, UBE2G2, EREG, VARS1, IGFBP5, RRS1, IGHM, IGKV1-5, FOSL1, CCND2, SIRT3, STC2, TRIB3, CDK5R1, XIST, SLC7A1, FASN, CPE, PCDH9, BMP4, GUSBP11,
LSM7, CADM1, SLC16A1, HSPH1, UGDH, 1060P11.3, SHMT2, ATF5, AREG, IGKV4-1, LTF, FHL1, ASNS, GLUL, IGKC, SLC7A11, PTGS2, CXCL13, GAL, HLA-DQA1, MCOLN1, ATF4, NELL2, PMAIP1

Decreased expression (103):
- ADAMTS1 (ADAM metallopeptidase with thrombospondin type 1 motif 1)
- ADGRG1 (adhesion G protein-coupled receptor G1)
- AKR1C1 (aldo-keto reductase family 1 member C1)
- AKR1C2 (aldo-keto reductase family 1 member C2)
- AMIGO2 (adhesion molecule with Ig like domain 2)
- ANXA4 (annexin A4)
- AOX1 (aldehyde oxidase 1)
- APOD (apolipoprotein D)
- ATP1B1 (ATPase Na+/K+ transporting subunit beta 1)
- AZGP1 (alpha-2-glycoprotein 1, zinc-binding)
- BNIP3L (BCL2 interacting protein 3 like)
- BTG1 (BTG anti-proliferation factor 1)
- BTG2 (BTG anti-proliferation factor 2)
- CCL2 (C-C motif chemokine ligand 2)
- CCN2 (cellular communication network factor 2)
- CD59 (CD59 molecule (CD59 blood group))
- CDKN1B (cyclin dependent kinase inhibitor 1B)
- CEACAM6 (CEA cell adhesion molecule 6)
- CSGALNACT1 (chondroitin sulfate N-acetylgalactosaminyltransferase 1)
- CX3CR1 (C-X3-C motif chemokine receptor 1)
- CYB5A (cytochrome b5 type A)
- DDX3Y (DEAD-box helicase 3 Y-linked)
- DEPP1 (DEPP autophagy regulator 1)
- DPYSL2 (dihydropyrimidinase like 2)
- EAPP (E2F associated phosphoprotein)
- EGFR (epidermal growth factor receptor)
- EIF1AY (eukaryotic translation initiation factor 1A Y-linked)
- ERBB2 (erb-b2 receptor tyrosine kinase 2)
- FN1 (fibronectin 1)
- FXYD3 (FXYD domain containing ion transport regulator 3)
- GADD45B (growth arrest and DNA damage inducible beta)
- GAS1 (growth arrest specific 1)
- GSN (gelsolin)
- HBP1 (HMG-box transcription factor 1)
- HPGD (15-hydroxyprostaglandin dehydrogenase)
- IGFBP3 (insulin like growth factor binding protein 3)
- ITGAM (integrin subunit alpha M)
- JUNB (JunB proto-oncogene, AP-1 transcription factor subunit)
- KCNMA1 (potassium calcium-activated channel subfamily M alpha 1)
- KDM5D (lysine demethylase 5D)
- KLF2 (KLF transcription factor 2)
- KRT7 (keratin 7)
- KYNU (kynureninase)
- LCN2 (lipocalin 2)
- LDOC1 (LDOC1 regulator of NFKB signaling)
- LIMCH1 (LIM and calponin homology domains 1)
- LXN (latexin)
- MAFF (MAF bZIP transcription factor F)
- MANSC1 (MANSC domain containing 1)
- MAP7 (microtubule associated protein 7)
- MATN2 (matrilin 2)
- MEGF9 (multiple EGF like domains 9)
- MLPH (melanophilin)
- MT1F (metallothionein 1F)
- MT1H (metallothionein 1H)
- MT1HL1 (metallothionein 1H like 1)
- MT1X (metallothionein 1X)
- MT2A (metallothionein 2A)
- MVP (major vault protein)
- NBR1 (NBR1 autophagy cargo receptor)
- NEBL (nebulette)
- NNMT (nicotinamide N-methyltransferase)
- NR4A1 (nuclear receptor subfamily 4 group A member 1)
- NT5E (5'-nucleotidase ecto)
- PAPSS2 (3'-phosphoadenosine 5'-phosphosulfate synthase 2)
- PDCD4 (programmed cell death 4)
- PERP (p53 apoptosis effector related to PMP22)
- POLD4 (DNA polymerase delta 4, accessory subunit)
- PRKD1 (protein kinase D1)
- QPCT (glutaminyl-peptide cyclotransferase)
- RAB11A (RAB11A, member RAS oncogene family)
- RAP1GAP (RAP1 GTPase activating protein)
- RARRES1 (retinoic acid receptor responder 1)
- RRAS (RAS related)
- S100A11 (S100 calcium binding protein A11)
- S100A8 (S100 calcium binding protein A8)
- S100A9 (S100 calcium binding protein A9)
- S100P (S100 calcium binding protein P)
- SAT1 (spermidine/spermine N1-acetyltransferase 1)
- SCGB2A1 (secretoglobin family 2A member 1)
- SERPINE1 (serpin family E member 1)
- SGK1 (serum/glucocorticoid regulated kinase 1)
- SLC16A4 (solute carrier family 16 member 4)
- SLC1A1 (solute carrier family 1 member 1)
- SLC39A8 (solute carrier family 39 member 8)
- SMAD3 (SMAD family member 3)
- SNAP25 (synaptosome associated protein 25)
- SPTSSA (serine palmitoyltransferase small subunit A)
- ST3GAL5 (ST3 beta-galactoside alpha-2,3-sialyltransferase 5)
- TCIM (transcriptional and immune response regulator)
- TCN1 (transcobalamin 1)
- TFPI (tissue factor pathway inhibitor)
- TM4SF1 (transmembrane 4 L six family member 1)
- TNFSF10 (TNF superfamily member 10)
- TPM1 (tropomyosin 1)
- TRIM16 (tripartite motif containing 16)
- TSKU (tsukushi, small leucine rich proteoglycan)
- UCP2 (uncoupling protein 2)
- VCL (vinculin)
- VNN1 (vanin 1)
- YPEL5 (yippee like 5)
- YWHAE (tyrosine 3-monooxygenase/tryptophan 5-monooxygenase activation protein epsilon)
- ZFP36 (ZFP36 zinc finger CCCH-type)
